# Dgcr8 KO mouse GSE58493 sample 2474

Organism: Mus musculus
Source: Enrichr library Gene Perturbations from GEO
Set type: genes differentially expressed after knockdown, knockout, mutation or overexpression of the named gene
Resource: http://www.ncbi.nlm.nih.gov/geo/

Up-regulated or higher (295):
Ago2, Oxct1, Tmem97, Arl6ip1, Ahcyl2, Snord118, Nrtn, Man2a1, Mir30d, Letmd1, Arhgap27, Foxred2, Mir29c, Map7d2, Akt2, Mogat1, Dgat2, Tnc, Mir182, Cnot9, Acsl1, Nop10, Mir16-1, Alpk2, Peg10,
Inhbb, Prkcsh, Ppp1r11, Fam20b, Adipor2, Zscan18, Tprg1l, Fzd10, Rap2c, Oser1, Srebf2, Mir23b, Stat3, Adam10, Mir301, Mir183, Mir18, Syndig1l, Lrrc73, Spry4, Nf2, Mir384, Mir30c-2, Alg14, Lmbrd2,
Rasgef1a, Ccnd3, Mir29b-1, Kmt5a, Gpr15lg, Gtf3c6, Insig1, Creg1, Hcrtr1, Snord68, Snord49b, Taf9b, Yod1, Ankrd52, Pigs, Nup50, Mir29a, Psmd6, Mir191, Dennd2a, Plgrkt, Srpra, Cnnm2, Ssx2ip, Cit,
Entpd7, Disp1, Mir20a, Gpcpd1, Dip2b, Snord35a, Atg4a, Stn1, Mapkapk2, Sgcb, Hif1an, Edil3, Slc7a1, Ngfr, Srp14, Mir124a-2, Bub1b, Arpc5, Hmgcs1, Mapk11, Mirlet7d, Emd, Mir124a-3, Apobec2, Abhd2,
Clptm1l, Susd3, Mir7b, Spryd4, Arf3, Elovl5, Mir24-1, Nt5dc3, Timcc, Ifngr2, Ccnj, Gna11, Mir9-2, Lifr, Mir92-1, Bdh1, Zfp763, Pgm2, Slc39a9, Dusp4, Rap1b, Gm44504, Tc2n, Morf4l2, Snord73b,
Twsg1, Sel1l3, Cyb5r3, Mfsd6, Hsd17b12, Suv39h1, Pdk3, Snord32a, Arpp19, Ube2a, Sh3bgrl3, Ufc1, Ndufs3, Iscu, Mir124a-1, Tbcc, Ppp6c, Mcm4, Mir19b-1, Eps15, Mrpl20, Tlcd4, Mir181b-1, Gamt, Nr4a1,
Trim25, Swi5, Cpne3, Ccnyl1, Aldh5a1, Zmat3, A330023F24Rik, Sh2b3, Cyp51, Hmgcr, Galnt1, Gabarap, Gm13363, Rny1, Ptdss1, Gm13066, Gpr137b, Cnn3, Psma7, Mfsd12, Mboat1, Sqle, Arhgdia, Gng5, Snora33,
Trim67, Msh2, Agr2, Nbl1, Arl5a, Ptpn1, Mapk6, Map3k5, Dynlt1a, Gabrg3, Pwp1, Cotl1, Medag, Chchd1, Sap30l, Mirlet7a-1, Pank3, Etf1, Snx6, Slc30a4, Mir27b, Nanos1, Rpl36a, Idh1, Slc35e3,
Rab35, Bcap29, Eif2ak3, Fkbp9, Rcor1, Grik3, Mir181a-1, Srf, Efna2, Slc41a1, Mir30a, Cyb5r4, Rps27l, Cap2, Ireb2, Sdcbp, Fam89a, Slc31a1, Narf, Snord61, Dhrs11, Setd7, Ap1s2, Dhcr24, Mir296,
Nudt14, Nap1l5, Zdhhc4, Marchf9, Nab2, Tbc1d7, Lhx1, H2ac21, 2610524H06Rik, Golm2, Mapre1, Vaultrc5, Twf1, Rab11a, Mir101a, Lsm3, Selenbp2, Rpa3, Impdh2, Fgf5, Xk, Gabrr3, Mir29b-2, Tet3, Mir30e,
Pabpc1l2b, Mir22, Tbc1d30, Cabp7, Mir425, Nherf1, Snap29, Mir15a, Spty2d1, Dcun1d4, Rpl35, Hcn2, Phtf2, Msmo1, Cmtr2, Mir331, Ccl9, Mospd2, Mir181a-2, Ei24, Tuba4a, Cfl2, Ermp1, Spats2, Mir30b,
Zdbf2, Qars1, Cep170b, Igfbp7, Snord35b, Lncpint, Selenbp1, Dusp16, Dnajb9, Snord16a, Dcbld1, Mir96, Ncoa3, Slc25a18, Tpd52, Gabra2, Rhbdd1, Hivep2, Mrpl32, Prr11

Down-regulated or lower (305):
1700091H14Rik, 2410018L13Rik, 2610005L07Rik, 2610042L04Rik, 4930447C04Rik, 4930466F19Rik, 4930503E14Rik, 4930555G01Rik, 4930578G10Rik, 5031410I06Rik, 9530091C08Rik, A530040E14Rik, A930018M24Rik, Abhd14b, Ackr1, Adamtsl4, Adcy1, Adcy2, AI503316, Airn, Alyreffm9, Amy1, Amy2a4, Amy2a5, Apex2,
Arhgef12, Arid5b, Arr3, Asic3, B230354O11Rik, BC049692, Bglap, Brcc3dc, Btbd35f5, C87414, Cacna1f, Cand2, Capns2, Ccdc141, Ccl19, Cd300ld5, Cdcp3, Celf3, Cerkl, Chrnb4, Cngb3, Crat, Crb1, Csprs, Cstdc4,
D830030K20Rik, Defa17, Defa2, Defa25, Defa3, Defa32, Defa37, Defa38, Dmd, Dnaaf9, Dnah7b, Dnah9, Dnai4, Dus3l, Dux, Dynlt2a3, Ear12, Eif2s3y, Entpd4, Epha8, Ephx1, Erdr1x, F830001A07Rik, Fabp7, Fbxo27,
Fbxw21, G530011O06Rik, Galnt13, Glb1l2, Gm10340, Gm10375, Gm10409, Gm10413, Gm10419, Gm10481, Gm10670, Gm10825, Gm13043, Gm13275, Gm14632, Gm15446, Gm15455, Gm1965, Gm20747, Gm20806, Gm20809, Gm20852, Gm20854, Gm20865, Gm20917,
Gm2192, Gm2237, Gm2897, Gm3002, Gm3373, Gm3500, Gm3558, Gm3636, Gm3696, Gm3892, Gm3893, Gm4567, Gm5114, Gm5458, Gm5589, Gm5592, Gm5622, Gm5796, Gm5797, Gm5859, Gm5891, Gm7609, Gm8159, Gm8221, Gm8267,
Gm9911, GMCL1L, Gpr31b, H2-M5, H2-Q6, Hba-a1, Hspa12a, Ifna1, Ifna5, Ifna7, Ifnz, Ighv1-72, Igkj1, Igkv4-59, Igkv4-80, Insl5, Ip6k2, Iqgap2, Elk1, Krtap1-3, Krtap10-22, Krtap11-1, Krtap17-1, Krtap2-20, Krtap20-2,
Krtap3-1, Krtap4-25, Krtap4-8, Krtap5-1, Krtap5-2, Krtap5-3, Krtap5-4, Krtap5-5, Krtap9-1, Leng8, LOC100045026, LOC100048884, Sap25, Lrrc4, Lrtm1, Luc7l3, Lynx1, Maml2, Mat2a, Meg3, Mir207, Mir320, Mir328, Mir341, Mir344,
Mir346, Mir483, Mir505, Mir598, Mir667, Mir679, Mir680-1, Mir680-2, Mir680-3, Mir713, Moxd1, Mpp7, Msantd5f6, Mup2, Mup6, Mup7, Myo10, Npl, Obox3, Ogt, OLFR403, Opn1sw, Or10ak11, Or10ak14, Or10ak16,
Or10h1, Or13a25, Or1p1, Or2ak5, Or2t26, Or2t29, Or2t44, Or2t49, Or2y11, Or3a1b, Or4a75, Or4k36, Or52n5, Or5d36, Or5d44, Or5e1, Or6c8, Or6c8b, Ovgp1, Oxt, Pabpn1, Pate11, Pcdh15, Pdzph1, Phxr4,
Plekhn1, Pnpla3, Polr3e, Potefam3a, Ppef2, Pramel39-ps, Pramel48, Pramel50, Pramel52-ps, Ralgapa2, Rex2, Rnpc3, Rs5-8s1, Rtl8c, S100a1, Samsn1, Scarna13, Scgb2b20, Sfi1, Sfxn5, Sinhcaf, Slc25a19, Slc4a5, Slc60a1, Sly,
Snord115, Snord116, Snx32, Sp110, Sp140, Sp140l1, Speer1m, Speer4d, Speer8-ps1, Sprn, Sprr2a2, Srsf5, Srsy, Ssty2, Ssxb9, Strip2, Tcea3, Tcstv1a, Tle3, Tmem150a, Tmem47, Trav9d-3, Trbv1, Vmn1r114, Vmn1r118,
Vmn1r132, Vmn1r139, Vmn1r142, Vmn1r143, Vmn1r149, Vmn1r151, Vmn1r152, Vmn1r155, Vmn1r158, Vmn1r191, Vmn1r193, Vmn1r207, Vmn1r223, Vmn1r246, Vmn1r34, Vmn2r-ps60, Vmn2r23, Vmn2r34, Vmn2r42, Vmn2r43, Vmn2r87, Wscd2, Zfp1000, Zfp207, Zfp469,
Zfp57, Zfp772, Zfp932, Zfp992, Zfp998

Study: GSE58493
